# BRD-A11007541_B4313_MCF7_24.0_h_10.0_um

Organism: Homo sapiens
Source: Harmonizome dataset LINCS L1000 CMAP Signatures of Differentially Expressed Genes for Small Molecules
Set type: small molecule perturbation
Association: gene-small molecule associations by differential expression of gene following small molecule perturbation
Measurement: gene expression by L1000 assay

Increased expression (118):
1060P11.3, AAK1, ABCB6, ABHD4, ADM, AKR1B10, AKR1C1, AKR1C2, AQP3, ARHGEF2, ATP1B1, BMP2, BRD4, CBR3, CD44, CD55, CES1, CH25H, CHI3L1, CHI3L2, CKM, COL6A1, COL6A2, CRYAB, CTSL,
DDIT3, DHDDS, DNAJB1, DNAJB2, DNAJB9, DUSP1, DUSP5, EGR2, EPAS1, FN1, FOSL1, FTH1, GABARAPL1, GABPB1, GADD45A, GCLC, GCLM, GEM, GNA11, GNAS, GPC1, GPRC5A, GPX3, GULP1, HBEGF,
HMGCS1, HMOX1, HOPX, HSP90B1, HSPA1A, HSPA6, HSPB8, HSPH1, IFRD1, IGHM, ISG20, ITGA5, JAG1, JMJD6, KLHL24, KRT6A, KRT6B, LAMB3, LAMC2, LAMP3, LIMCH1, LPIN1, MAFG, MALL, MAP1B,
MAP7D1, ME1, MICALL1, MIR22HG, MLLT11, NAMPT, NDRG1, NEFL, NFIL3, NIBAN1, NPC1, P3H2, P4HA2, PCDH17, PHLDA2, PLA2G2A, POPDC3, PRNP, RGCC, RIOK3, RRP12, SCRG1, SFTPA2, SFTPB, SFTPC,
SFTPD, SLC7A11, SOX9, SQSTM1, STC1, STX1A, TBX2, TGFBI, TMEM158, TMEM87A, TNC, TNFRSF12A, TRIB1, TUBA4A, TUBB2A, TXNRD1, UCHL1, XIST

Decreased expression (150):
- ADD3 (adducin 3)
- ADIRF (adipogenesis regulatory factor)
- AKR7A2 (aldo-keto reductase family 7 member A2)
- ASF1B (anti-silencing function 1B histone chaperone)
- ASPM (assembly factor for spindle microtubules)
- ASRGL1 (asparaginase and isoaspartyl peptidase 1)
- AURKA (aurora kinase A)
- BIRC5 (baculoviral IAP repeat containing 5)
- BRCA1 (BRCA1 DNA repair associated)
- BST2 (bone marrow stromal cell antigen 2)
- BUB1 (BUB1 mitotic checkpoint serine/threonine kinase)
- BUB3 (BUB3 mitotic checkpoint protein)
- C2CD5 (C2 calcium dependent domain containing 5)
- CCNA2 (cyclin A2)
- CCNB2 (cyclin B2)
- CCNF (cyclin F)
- CCNG1 (cyclin G1)
- CDC20 (cell division cycle 20)
- CDH11 (cadherin 11)
- CDK1 (cyclin dependent kinase 1)
- CDKN2C (cyclin dependent kinase inhibitor 2C)
- CENPA (centromere protein A)
- CENPF (centromere protein F)
- CEP55 (centrosomal protein 55)
- CFI (complement factor I)
- CHEK2 (checkpoint kinase 2)
- CXCL12 (C-X-C motif chemokine ligand 12)
- CYBA (cytochrome b-245 alpha chain)
- DCK (deoxycytidine kinase)
- DCPH1 (damage control phosphatase 1)
- DCXR (dicarbonyl and L-xylulose reductase)
- DDB2 (damage specific DNA binding protein 2)
- DDX3Y (DEAD-box helicase 3 Y-linked)
- DLGAP5 (DLG associated protein 5)
- DSCC1 (DNA replication and sister chromatid cohesion 1)
- DUT (deoxyuridine triphosphatase)
- EIF4B (eukaryotic translation initiation factor 4B)
- EIF5A (eukaryotic translation initiation factor 5A)
- ELOVL6 (ELOVL fatty acid elongase 6)
- ESR1 (estrogen receptor 1)
- FBP1 (fructose-bisphosphatase 1)
- FBXO5 (F-box protein 5)
- GALNT6 (polypeptide N-acetylgalactosaminyltransferase 6)
- GINS1 (GINS complex subunit 1)
- GINS2 (GINS complex subunit 2)
- H4C3 (H4 clustered histone 3)
- HADH (hydroxyacyl-CoA dehydrogenase)
- HMGB2 (high mobility group box 2)
- HMMR (hyaluronan mediated motility receptor)
- HOXC6 (homeobox C6)
- IFITM1 (interferon induced transmembrane protein 1)
- IFITM2 (interferon induced transmembrane protein 2)
- IFITM3 (interferon induced transmembrane protein 3)
- IGFBP4 (insulin like growth factor binding protein 4)
- ISOC1 (isochorismatase domain containing 1)
- KIF11 (kinesin family member 11)
- KIF14 (kinesin family member 14)
- KIF18B (kinesin family member 18B)
- KIF20A (kinesin family member 20A)
- KIF23 (kinesin family member 23)
- KIF2C (kinesin family member 2C)
- KIF4A (kinesin family member 4A)
- LAGE3 (L antigen family member 3)
- LEPR (leptin receptor)
- LMNB1 (lamin B1)
- LOC100505650
- LSM6 (LSM6 homolog, U6 small nuclear RNA and mRNA degradation associated)
- LY6E (lymphocyte antigen 6 family member E)
- MAD2L1 (mitotic arrest deficient 2 like 1)
- MARCKSL1 (MARCKS like 1)
- MAT2B (methionine adenosyltransferase 2 non-catalytic beta subunit)
- MELK (maternal embryonic leucine zipper kinase)
- MRPS2 (mitochondrial ribosomal protein S2)
- MTHFD1 (methylenetetrahydrofolate dehydrogenase, cyclohydrolase and formyltetrahydrofolate synthetase 1)
- MUC1 (mucin 1, cell surface associated)
- MUC16 (mucin 16, cell surface associated)
- MYB (MYB proto-oncogene, transcription factor)
- NAT1 (N-acetyltransferase 1)
- NBN (nibrin)
- NDC80 (NDC80 kinetochore complex component)
- NEK2 (NIMA related kinase 2)
- NET1 (neuroepithelial cell transforming 1)
- NHERF1 (NHERF family PDZ scaffold protein 1)
- NR2F1 (nuclear receptor subfamily 2 group F member 1)
- NR2F2 (nuclear receptor subfamily 2 group F member 2)
- NUP210 (nucleoporin 210)
- OLFM1 (olfactomedin 1)
- PAFAH1B3 (platelet activating factor acetylhydrolase 1b catalytic subunit 3)
- PAN2 (poly(A) specific ribonuclease subunit PAN2)
- PBK (PDZ binding kinase)
- PBX1 (PBX homeobox 1)
- PCCB (propionyl-CoA carboxylase subunit beta)
- PCLAF (PCNA clamp associated factor)
- PIP4K2A (phosphatidylinositol-5-phosphate 4-kinase type 2 alpha)
- PLAAT4 (phospholipase A and acyltransferase 4)
- PLAGL1 (PLAG1 like zinc finger 1)
- PLCB1 (phospholipase C beta 1)
- PLEKHA5 (pleckstrin homology domain containing A5)
- PLEKHF2 (pleckstrin homology and FYVE domain containing 2)
- PLK1 (polo like kinase 1)
- PODXL (podocalyxin like)
- PPM1H (protein phosphatase, Mg2+/Mn2+ dependent 1H)
- PRIM1 (DNA primase subunit 1)
- PSIP1 (PC4 and SRSF1 interacting protein 1)
- PSPH (phosphoserine phosphatase)
- PTGDS (prostaglandin D2 synthase)
- PUF60 (poly(U) binding splicing factor 60)
- PXMP2 (peroxisomal membrane protein 2)
- RFC5 (replication factor C subunit 5)
- RGS10 (regulator of G protein signaling 10)
- RGS4 (regulator of G protein signaling 4)
- RPIA (ribose 5-phosphate isomerase A)
- RPS4Y1 (ribosomal protein S4 Y-linked 1)
- RRM2 (ribonucleotide reductase regulatory subunit M2)
- SCGB1D2 (secretoglobin family 1D member 2)
- SCGB2A1 (secretoglobin family 2A member 1)
- SEPHS1 (selenophosphate synthetase 1)
- SLC4A4 (solute carrier family 4 member 4)
- SMARCE1 (SWI/SNF related BAF chromatin remodeling complex subunit E1)
- SOX17 (SRY-box transcription factor 17)
- SOX4 (SRY-box transcription factor 4)
- SPC25 (SPC25 component of NDC80 kinetochore complex)
- SPDEF (SAM pointed domain containing ETS transcription factor)
- SRSF1 (serine and arginine rich splicing factor 1)
- SRSF7 (serine and arginine rich splicing factor 7)
- STMN1 (stathmin 1)
- SUCLG2 (succinate-CoA ligase GDP-forming subunit beta)
- SYBU (syntabulin)
- TBC1D9 (TBC1 domain family member 9)
- TFDP1 (transcription factor Dp-1)
- TFF1 (trefoil factor 1)
- TFF3 (trefoil factor 3)
- THBS1 (thrombospondin 1)
- TMEM106C (transmembrane protein 106C)
- TMEM14A (transmembrane protein 14A)
- TMPO (thymopoietin)
- TMT1A (thiol methyltransferase 1A)
- TOP2A (DNA topoisomerase II alpha)
- TP53 (tumor protein p53)
- TPM1 (tropomyosin 1)
- TRIM22 (tripartite motif containing 22)
- TRMT5 (tRNA methyltransferase 5)
- TTK (TTK protein kinase)
- TYMS (thymidylate synthetase)
- UBE2C (ubiquitin conjugating enzyme E2 C)
- UGCG (UDP-glucose ceramide glucosyltransferase)
- UGT2B28 (UDP glucuronosyltransferase family 2 member B28)
- VRK1 (VRK serine/threonine kinase 1)
- WEE1 (WEE1 G2 checkpoint kinase)
- XBP1 (X-box binding protein 1)
